Organism: Homo sapiens
Source: Enrichr library Disease Perturbations from GEO
Set type: genes differentially expressed in disease samples or models against controls
Resource: http://www.ncbi.nlm.nih.gov/geo/

Up-regulated or higher (327):
RAC1 ANXA2 NDUFB9 NCOA7 ANXA2P2 SLC6A14 TMEM50A HSPH1 DYNLL1 PRAME KRT18 GNG5 PSME2 LRP11 LRBA MT-CO1 ERP29 HLA-DMB SPCS1 CTSB HLA-A TCIM VAV3 GARS1 TUBA1B
CSNK2B UCP2 MMADHC ECHS1 BNIP3 TUBB ENO1 VOPP1 H19 MT-ND2 HNRNPAB CCT7 PGK1 JCHAIN SNRPG MIF BCAP31 CTSV FABP5 HSPA5 NME1-NME2 PLS3 DTX3L TAC1 GAPDH
YTHDF2 RNF128 TFF3 PSMC2 XPOT NDRG1 LASP1 GTF3C6 HLA-B ATP5MK ERH HOXC9 NDUFS5 APP SLC12A2 S100A10 MT-ND3 HSPB1 IFI30 JPT2 HSP90B1 LAPTM4B BST2 HNRNPK ERO1A
IER3 TSPAN13 PSME1 HLA-DRB5 ACTB PTMA ARL6IP1 KARS1 PABPC3 MX1 CRELD2 FTH1 IGKC PTP4A2 RNF149 CCDC6 RRM2 IFITM1 SERBP1 TUBB4B SPINT2 SHISA5 YWHAZ MKNK2 TGFBI
PSMA1 SLC25A3 SOX9 IGHG2 PTTG1 RHPN2 CDK2AP1 NPM1 LTF TOP1 CXCL14 NAPSB ODC1 NET1 PITPNB YWHAG SMIM15 EIF4A1 HLA-C LEFTY1 DBI ATP5F1C ALDH2 HMGN1 PSMC1
AHSA1 PSAT1 TBK1 IRF2BPL HPR MRPL3 HEXB NARS1 PERP NFKBIZ HSP90AA1 CCT3 UBC MT-CO2 OAZ1 EPCAM CDH1 SMS HLA-DRB1 CYAT1 IFI27 SOD1 YWHAB ARPC3 UQCRC1
MGST2 CXCL10 SDCBP SEL1L3 MSN SRP9 CCL20 ATP1B1 CCT6A NDUFA1 IFI6 PIGR PDIA6 DNAJA1 TM9SF2 ALDOA PSMA4 CYP2B6 TNFAIP3 FTL ATP5F1B RPL8 PPIB CXADR DAD1
CP SERPINA3 PGAM1 IFITM3 CCNB1 HNRNPC TMSB10 BZW2 SCP2 VAMP8 CD24 RNF183 DSP TPI1 DEPTOR HEY1 HLA-DRA TALDO1 LGALS3BP H2AZ1 ATP5MJ S100A8 IGK SCGB2A2 PABPC1
HOXC6 UBE2L6 SEMA4B SLC26A2 TFRC AMIGO2 RBBP7 TRMT112 SLC25A5 PTPRO IFIT1 ELOF1 SSR2 TACSTD2 PPIC RCC2 KPNA2 NCOA4 ABRACL SERINC5 LDHB CXCL8 CKS2 RAB10 MELK
MT-ATP6 SERPINA1 GAD1 SPCS2P4 NDUFA12 NACA4P NQO1 MRPS24 ATP6V1A R3HDM4 BEX5 CAPS HMGCR PDLIM1 LDHA PLS1 SNRPD3 HNRNPA3 IFITM2 SEPHS2 HSPD1 LTBP1 CCNA1 EIF2AK1 SLPI
PSAP AGR2 YTHDF1 PDIA3 GGCT SNRPB BLCAP MRPL18 CD63 GGH COX6B1 SSR4 AIFM1 SOX4 NUCLEOLIN ATP9A PSMB5 PARK7 ISG15 IER2 ADM H2BC12 YBX1 AKR1C3 PI3
RPN2 CALM1 HSPE1 CFL1 ENOPH1 KPNB1 PRR9 AKR1C2 ARPC2 BAIAP2L1 ADAR CCT2 PRDX1 HOXA9 ACTR3 NME1 LAP3 CYFIP1 EIF4H TUBA1C ANXA1 HSPA1B MTIF2 PSMA6 SFN
HSPA8 RPL22L1 P4HB OLA1 ARF3 PSMD14 PPIA VDAC3 MYO5C NDUFS6 PCLAF HSP90AB1 MARCKSL1 KANK4 HP RAN DDIT4 ARL6IP5 FTH1P5 MIR1244-3 MT-ND4 C12orf75 C3 NEAT1 DCAF6
FAM110C GALNT1

Down-regulated or lower (273):
ACSL5 ALDH1A2 AMOTL2 AMT ANAPC4 ANXA3 APCDD1 ARGLU1 ARMCX1 ARMCX6 ATRAID BEX1 BEX2 BEX3 BMI1 BTAF1 BTBD6 C12orf57 C19orf33 C2CD5 CCN1 CCN2 CCNL2 CD81 CDIPT
CIRBP CNTN3 COL1A2 COL27A1 COL3A1 COX7A2L CRISPLD1 CSRP1 CTSH D2HGDH DCN DDX17 DLG5 DLX6-AS1 DUSP1 DUSP2 DUT EEF1A1 EEF1B2 EEF1G EGR1 EIF3E EIF3L ENOSF1 ENPP2
ENPP3 ENTREP1 EPB41L4A-AS1 ERRFI1 F3 FAM156B FAM169A FAM8A1 FANCL FAU FGF9 FMOD FOS FOSB FYB2 GABRP GALNT4 GAS5 GAS6 GASK1B GBE1 GJA1 GOLGA8A GOLGA8H GPRASP2
GTF2IP1 H3-3B HERPUD1 HIF1A HMGB1 HMGN3 HNRNPA1 HNRNPH1 HOXB3 HSPA1A ID2B ID3 ID4 IGFBP7 IL1R1 IRS1 ITM2B JTB KHDC4 KIZ KLHDC2 LIMS3 LIMS3-LOC440895 LOC100131564 LOC100505650
LOC100505776 LUC7L3 LUM MALAT1 MAP3K1 MAT2A MATN2 METTL3 MICU2 MICU3 MIR23AHG MMP26 MORF4L1 MORF4L2 MSX1 MTCH1 MYLIP NBPF11 NBPF14 NBPF15 NDNF NOP53 NORAD NOTCH2NLA NR4A2
NSA2 NSUN5P2 NTN4 OGT OSR2 P2RY14 PABPC4L PAM PAMR1 PAN3 PAPSS1 PCDH18 PDGFRA PEG3 PFDN5 PGGHG PGR PGRMC1 PI4KAP1 PILRB PKD1P1 PLAGL1 PLPP1 PNISR PRNP
PTTG1IP RASD1 RBM24 RBM39 RESF1 RGL1 RHEX RPL10A RPL11 RPL12 RPL13 RPL13A RPL13AP6 RPL15 RPL17 RPL19 RPL21 RPL22 RPL23A RPL24 RPL27 RPL27A RPL29 RPL3 RPL30
RPL31 RPL32 RPL34 RPL35 RPL35A RPL37A RPL38 RPL39 RPL41 RPL5 RPL7 RPL9 RPLP0 RPLP1 RPS11 RPS13 RPS14 RPS14P3 RPS15A RPS16 RPS17 RPS18 RPS20 RPS21 RPS23
RPS25 RPS27 RPS27A RPS28 RPS29 RPS3A RPS4X RPS5 RPS6 RPS7 RPS8 RPS9 RPSA RSL24D1 RSRP1 RXFP1 SACM1L SCGB2A1 SDHAP2 SDR39U1 SEC62 SELENOP SF3B1 SFRP4 SGK1
SIDT2 SKP1 SLC47A1 SMAD9 SNHG1 SNHG6 SNRPD2 SOX17 SPARCL1 SPATA20 SPSB3 SRSF11 SRSF2 SRSF5 SRSF6 SRSF7 ST3GAL5 STX18 TAF1D TCEAL4 TCERG1 TCF4 TCIRG1 TFPI2 TGFBR3
THUMPD1 TMA7 TMEM230 TNFSF10 TOMM7 TOP2B TPT1 TSC22D1 TSTD1 TTC14 TUSC1 TXNIP UBB UCA1 VIM VPS51 WDR82 WIF1 WNT5A XIST ZFP36L2 ZNF266 ZRANB2

Gene list: endometrial cancer DOID-1380 human GSE17025 sample 845
Study: GSE17025
